# CPC006 PC3 24H-artesunate-10.0

Organism: Homo sapiens
Source: Enrichr library LINCS L1000 Chem Pert
Set type: genes differentially expressed after treatment with a drug or compound
Resource: https://clue.io/

Up-regulated or higher (86):
ABR ACSF2 ADAM10 ADCY2 ADH5 AKR1C2 ALDH3A1 ALDH3A2 AOX1 AP1S1 APOE ASRGL1 ATF1 ATP6V0A2 BAP1 C2CD5 CARMIL1 CASP1 CBLL1 CCL25 CCND1 CD40 CDH3 CDHR1 CEP76
CHRNA9 CNMD CPA4 CPD CROCC CYP2J2 CYP2W1 DAPK1 DBH DNAH9 DNMT3L EFCAB11 EIF1AX EMC7 EMX1 EPAS1 EPOR ERLIN1 FADS1 FBXO9 FUT1 GDI2 GRID2 GTSE1 H4C1
HNRNPH3 HSD17B11 IMPDH1 JUN KIF2C LOC100508797 MAIP1 MAP2K2 MEIS3P1 MNAT1 MT1G MTMR7 NBR1 NOSIP NPAS2 NUBP2 OR2B2 PAX4 PHKB PLCE1 PRDM16 PRKAG2 PTK2B PTMA RBM15B
RRP8 SIGLEC8 SNCA SPICE1 TAF1D TAF6 THAP11 UBE2C UBQLN2 UNC93B1 VWA7

Down-regulated or lower (69):
LYRM1, KIFBP, DDOST, CRYBB1, ARHGAP33, IKBKE, CPOX, CTSE, LAMA3, PTK2, CYP2A7, GUCY1A2, FOLH1, PSG6, H2AC6, BCL6, C19orf53, EIF4EBP1, OXCT1, RECK, ZDHHC6, COPB2, ARL6IP4, UBE2L6, APBA2,
TRAPPC6A, GPX7, TIMM17B, FN1, EED, HADHA, DNAJC9, NRCAM, CD24, PAFAH1B3, H2AC16, CNOT4, GPR161, ACTR5, GRN, MAPKAPK2, EML3, HBB, SPAG7, COL4A3, HSPH1, CAPNS1, PEX11A, LPCAT4, AMD1,
KIF14, ATXN7L1, CASK, PHGDH, CCL8, CDC45, BCLAF1, FXYD3, CACNB1, CHRNA4, ABCE1, CYP2C9, ARL1, C2, DUSP7, CPNE6, PTPRC, CDC16, EPS8L2
